Gene set: Down-regulated Soluble Proteins In Hippocampus Of 8 Wk R6/2 Mice PXD004973
Species: Mus musculus
Database: Enrichr library HDSigDB Mouse 2021
Set type: gene signatures collected for Huntington's disease research
Resource: https://www.hdinhd.org/

Genes (298):
Abhd17b, Abi2, Acta2, Actc1, Actg2, Actn1, Actn4, Adap1, Adck1, Add1, Add2, Adk, Agfg1, Ahsg, Akap13, Alyreffm7, Anp32a, Aplp1, App, Appl1, Arf5, Arfgap2, Arfip2, Arhgap32, Arhgef2,
Arrb1, Atat1, Atf2, Atg16l2, Atp1b2, Atp6v0c, Atp6v1a, Atp6v1b1, Atp6v1b2, Bpgm, Brinp2, Bud13, C2cd2l, Cabin1, Cacnb1, Cacng8, Cadm1, Cadm2, Camk2n1, Cbfb, Cbln4, Ccdc47, Cd81, Cdc42, Cdh13,
Cdh8, Cdk14, Celsr2, Cerk, Chchd4, Chst12, Ciapin1, Ciz1, Clcn4, Commd1, Cops8, Cplx1, Cpt1c, Cryl1, Csnk2a1, Ctsl, Cx3cl1, Cyria, Dbi, Dctn4, Dennd1a, Dgkb, Dnaja1, Dnaja3, Dnm1,
Dnm1l, Dpp4, Dpysl3, Dpysl4, Dpysl5, Ebp, Eef2, Ehd3, Eif4h, Eif6, Elf3, Elmod1, Ephb2, Erlec1, Esd, Ewsr1, Exoc1, Exog, Fam162a, Fam169a, Farp2, Fgr, Fhl2, Fibcd1, Fitm2,
Fsd1, G3bp2, Gabarapl1, Gabrb3, Gad2, Gdap1l1, Gnai3, Gnal, Gnat2, Gnb2, Gnb4, Gpr162, Gprc5b, Gsk3b, Gspt1, H2ac19, H2ac20, H2ax, H2az1, H2az2, Hace1, Hbp1, Hck, Hddc2, Hint2,
Hip1r, Hnrnpa1, Hnrnpa2b1, Hnrnpa3, Hnrnph2, Hpcal4, Hsbp1, Htra2, Huwe1, Igfbp2, Isca1, Isy1, Itih3, Itsn1, Kcna6, Kctd9, Kdg4, L1cam, Lgals3, Lmf2, Loxl2, Lrfn5, Lsp1, Lxn, M6pr,
Mdm4, Mef2a, Mff, Mgll, Mpp2, Mrpl10, Msi1, Msmo1, Msr1, Mtcl1, Mtmr1, Mvb12b, Myadm, Ncan, Ndufa9, Ndufb4, Ndufb8, Ndufv2, Nfix, Nme3, Nmt1, Nos1, Nt5c, Numb, Nup62,
Ogfrl1, Osbp, Osgep, Pcsk1, Pcyt2, Pdcd10, Pde1b, Pdxk, Pdxp, Penk, Pfas, Pfkp, Phf3, Phyhip, Pip5k1c, Pisd, Pkia, Pmch, Pnp, Ppp1ca, Ppp1r17, Ppp1r2, Ppp1r37, Ppp2r2a, Ppp6c,
Ppp6r2, Pptc7, Prdx4, Prkx, Prrt2, Psmb1, Psph, Pstpip1, Ptprn, Rab3il1, Rabif, Rac2, Rbbp9, Rbm14, Rbm3, Rbm4, Rbm4b, Rcan1, Rgl2, Rhoj, Rnf214, Rpl13, Rpl3, Rpl8, Rps5,
Rragd, Rtn4, S100a10, Scamp3, Sco2, Scube1, Seh1l, Sel1l, Serpinc1, Sh3pxd2a, Shisa6, Shroom3, Slc17a8, Slc25a23, Slc25a51, Slc4a10, Slc8a2, Slfn5, Snrnp200, Snrnp40, Sowaha, Spen, Srsf3, Stat5b, Stx1a,
Sub1, Syngap1, Tap2, Tatdn3, Tbc1d16, Tchp, Tigar, Timm10b, Tiprl, Tm9sf2, Tmco1, Tmed7, Tmem177, Tmem256, Tnc, Tom1l2, Tpm1, Tra2a, Traf3, Traf6, Trap1, Trmt61a, Trub2, Tspyl4, Tubb4a,
Txn2, Txnrd2, U2af2, Ube2g2, Ube2l3, Ubqln2, Unc5c, Unk, Uqcrh, Uros, Vapa, Vps26a, Wasf1, Wasf3, Wdr13, Wwc1, Wwp1, Wwtr1, Ywhag, Zdhhc5, Zfta, Zfyve27, Zmiz2
